CPC007 HT29 6H-k784-3131-10.0
Homo sapiens, Enrichr library LINCS L1000 Chem Pert

Set type: genes differentially expressed after treatment with a drug or compound
Resource: https://clue.io/

Up-regulated or higher (152):
AASS, ABCA5, ABR, ACSF2, ACTG1, ADCYAP1, ADH5, AGO2, AK2, AKR1B1, ALDH3A1, ANKRA2, AP1M2, AP2S1, APBA1, APEH, APOE, ARHGAP28, ARHGEF15, ARHGEF3, ARID5B, ARIH1, ATP11A, ATP5F1D, ATXN2L,
BATF, BCR, BSPRY, C11ORF48, C1orf35, C5, CACNG4, CACNG5, CAPRIN1, CAPZA2, CAV2, CCHCR1, CCKAR, CCL25, CCR9, CD93, CDC14A, CDC40, CDHR1, CFH, CHMP1B, CIZ1, CLCN3, CLDN7, CLN8,
CLTA, CNPY2, CNTN1, COL11A2, COL1A1, CPD, CRBN, CTBP1, CYLD, DCAF11, DDX18, DDX28, DICER1, DMWD, DNAI2, DSG2, DTL, DTWD1, DUSP5, DVL1, EDA, EMC7, ENSA, EP300, EPHA3,
EPOR, ERG, ERGIC3, ERLIN1, FOXC2, FOXJ2, GFAP, GJB5, GPR107, GPR22, GTF2H2B, HDC, HEBP1, HEMK1, HLF, HLTF, HNF4G, HNRNPAB, HNRNPM, HOMER2, HOXA1, HSD17B11, HSP90B1, HSPH1, IGHM,
IL21R, INVS, JPT2, KLHL21, LAP3, LDB1, LOXL2, LOXL3, MELK, MNAT1, NEU2, NOTCH1, NPHP4, NR0B2, NR2F6, NREP, NUDT21, PAX4, PAX8, PHGDH, PHKB, PKP3, PLCE1, PMM2, PNLIPRP2,
POLD4, POU5F1P4, PPAN, PPFIBP2, PRKG1, PTK2B, PTMA, RAC2, RBMX, REG1CP, RNF34, SH3BP5, SLC14A2, SMC1A, SORBS3, SYK, TFPI, TLCD3A, UBE2C, UBQLN2, UTP14A, UTP25, VAV3, VWA7, XPNPEP2,
ZNF148, ZNF586

Down-regulated or lower (51):
- ACAT1 (acetyl-CoA acetyltransferase 1)
- ACOT7 (acyl-CoA thioesterase 7)
- ADK (adenosine kinase)
- ANXA2 (annexin A2)
- ASB1 (ankyrin repeat and SOCS box containing 1)
- ASPH (aspartate beta-hydroxylase)
- AURKA (aurora kinase A)
- BNIP3L (BCL2 interacting protein 3 like)
- CACNB1 (calcium voltage-gated channel auxiliary subunit beta 1)
- CCN2 (cellular communication network factor 2)
- CLDN11 (claudin 11)
- COPB2 (coat protein complex I subunit beta 2)
- COPS8 (COP9 signalosome subunit 8)
- CRYZ (crystallin zeta)
- CTTN (cortactin)
- CYP2A7 (cytochrome P450 family 2 subfamily A member 7)
- DAXX (death domain associated protein)
- DDX3X (DEAD-box helicase 3 X-linked)
- DEGS1 (delta 4-desaturase, sphingolipid 1)
- DPP6 (dipeptidyl peptidase like 6)
- EGFR (epidermal growth factor receptor)
- FAR2 (fatty acyl-CoA reductase 2)
- FBN2 (fibrillin 2)
- FGFR2 (fibroblast growth factor receptor 2)
- GFPT1 (glutamine--fructose-6-phosphate transaminase 1)
- GGA1 (golgi associated, gamma adaptin ear containing, ARF binding protein 1)
- HAND2 (heart and neural crest derivatives expressed 2)
- HDAC6 (histone deacetylase 6)
- HK3 (hexokinase 3)
- HPN (hepsin)
- HROB (homologous recombination factor with OB-fold)
- JADE2 (jade family PHD finger 2)
- JMJD6 (jumonji domain containing 6, arginine demethylase and lysine hydroxylase)
- LBR (lamin B receptor)
- LPGAT1 (lysophosphatidylglycerol acyltransferase 1)
- MAPKAPK2 (MAPK activated protein kinase 2)
- MTCL1 (microtubule crosslinking factor 1)
- NIPSNAP2 (nipsnap homolog 2)
- OXCT1 (3-oxoacid CoA-transferase 1)
- P4HTM (prolyl 4-hydroxylase, transmembrane)
- PCM1 (pericentriolar material 1)
- PIK3R4 (phosphoinositide-3-kinase regulatory subunit 4)
- PLCB3 (phospholipase C beta 3)
- RALA (RAS like proto-oncogene A)
- RECK (reversion inducing cysteine rich protein with kazal motifs)
- SKIC2 (SKI2 subunit of superkiller complex)
- SMNDC1 (survival motor neuron domain containing 1)
- STAT5B (signal transducer and activator of transcription 5B)
- TEAD3 (TEA domain transcription factor 3)
- TMCO1 (transmembrane and coiled-coil domains 1)
- TSPAN4 (tetraspanin 4)
